Organism: Homo sapiens
Source: Enrichr library LINCS L1000 Chem Pert
Set type: genes differentially expressed after treatment with a drug or compound
Resource: https://clue.io/

Up-regulated or higher (24):
ABCA1, ABI2, ACAD8, AK2, AKT1, ALG8, AP1S1, ATP2B3, BNC2, CDKN2A, CDKN2D, CLN5, CRKL, CTSE, DDB2, DECR1, EHD4, EI24, FBXO9, ITGA2B, KRT4, NEU2, PPARG, PPIA

Down-regulated or lower (15):
ACTR5, ATP6V1D, CAT, CPE, DNAI2, EGFR, EHBP1, GFRA2, GINS1, HCRTR2, IFNA2, NCK2, RASGRF1, STXBP1, ZNF91

Set: CPC006 VCAP 24H-BRD-A41451487-160.0
